# A-Netherlands-602-2009(H1N1)_3Hour_None_GSE40844

Organism: Homo sapiens
Source: Harmonizome dataset GEO Signatures of Differentially Expressed Genes for Viral Infections
Set type: virus perturbation
Association: gene-virus associations by differential expression of gene following viral infection
Measurement: gene expression by microarray

Increased expression (300):
BANF2, ELSPBP1, ATP6V0D2, PRKACB, YWHAH-AS1, ESRP2, LILRB5, PROSER1, RERE, LOC100505878, C3orf62, NDN, DEUP1, GPR65, FBXW2, ERCC4, GOLGA1, MAB21L1, PPM1B, USP41P, CGA, TEDDM1, BCAT1, SLC5A9, CCDC121,
NTNG1, DISC1, ATP6V1B1, CCDC66, HNF4G, ANKRD29, WDR11-DT, GRIP2, EPM2AIP1, CAND2, CDNF, CDCA7, NOX1, EIF1AX, CX3CR1, GLRA3, CFAP126, SERPINB13, ANKRD10, LINC00506, XKRX, COL9A1, PLCE1, SYN2, TRMT9B,
RAB3GAP2, EML1, SLC23A1, SPARCL1, SLC9B1, SAMHD1, CEACAM1, RRS1, P2RY6, CRYBB1, ATL2, HAVCR1, RAMP2-AS1, EFHC2, RP1, MMRN1, TNIP3, C1QTNF3, LOC645752, POTEB, RBM46, OLIG2, SLC35F4, SIRPA, BKGD,
TRIM64, RHAG, ESCO1, SPATA31F1, SERPINB12, CNNM2, FAM9C, MOB3B, FKSG29, YIPF6, NRG3, CD1D, KRTAP13-1, APBA1, LOC100130357, FLJ40536, FZD10, SH3BGRL, LOC100509814, PFAS, TULP2, ABCC13, CIB4, ZAP70, LOXHD1,
DOCK8-AS1, ZFP2, PSRC1, GLYCAM1, SEPSECS, VDAC1, ELAPOR2, CPLX1, SBNO1, DPYS, MAP3K21, ADD2, WDR90, PIK3R4, WDFY2, ASXL2, LIG4, LOC100129935, KCNIP4, KCNS2, SOSTDC1, ADAMTS3, USP46-DT, TNFSF18, CMAHP,
SRY, NBPF1, LNX1, TMEM229A, IL16, MRE11, UBAP1, AMPD1, SMARCA2, ESR2, PHACTR1, ZNF214, DOCK2, FLG, GPR141, SOX2-OT, NHLRC2, MCM10, DPY19L4, ZIM3, TP53TG5, STK17A, ARID4B, GSC2, ITGBL1,
STXBP3, NR2E1, RBM41, B4GALNT3, HSDL1, RDH11, MDS2, TRIM8, INPP5B, ZNF449, RFXAP, DPPA4, HLX, MRC2, TEX11, LOC100129572, KRTAP15-1, PRM2, CRPPA, WDR89, ANKRD44, MCOLN1, UBE3D, IMMT, MAGEA11,
SEC24D, HACE1, SPMIP2, CNNM4, CAMTA1, NIBAN3, DPEP1, RETN, SLC7A3, LUZP2, ZPBP2, CCDC146, LOC100128682, USP2, RGS4, CCT6A, SLC26A11, KIF2B, MSL2, ADAM28, RAB27A, PDCD6IP, LAPTM5, BPESC1, DDX50,
SLC24A1, SOX6, NAA16, ZCCHC24, SPANXN3, MISFA, REDIC1, PCDHB19P, A1BG-AS1, SOX30, DYNC1LI2, SNTN, CIT, RCVRN, FAM133A, PJVK, C4orf17, ARHGAP15, TMEM121B, P4HA3, LOC100130964, IL20RB, F2RL2, KAAG1, ZNF385B,
PTPDC1, B4GALT5, TAFA3, UBE2E2, GUCY2F, RNF112, MAML3, ATG3, USP53, INTS13, CDO1, NBPF3, TSLP, CFAP210, PBRM1, HAUS3, EBNA1BP2, TPK1, PCDH20, ZNF473CR, PAG1, ARHGAP27P1, FNDC3B, TEC, ACTR3BP2,
PDS5B, CFAP206, P2RX7, TBX4, FILIP1, LOC642852, LINC01559, FAM13C, FCAR, NUDT13, CFHR5, TBL1XR1, ADCY2, FRMD7, CDH10, TMPRSS15, CRTAC1, XRCC5, ZEB1, TLR10, DSG4, LOC643406, CCDC70, KCTD16, TSPAN9,
AGXT2, SMARCD2, MED14, ADAMTS16, NELL2, LYPD8, LOC100128239, PGGHG, TPH2, NUFIP2, EMX2OS, IL12B, ARPIN-AP3S2, DSC1, CLEC2B, ZNF248, LOC100289230, ABHD12B, ZNF596, HNRNPH3, HSPA2, ANKRD27, OIP5-AS1, SYT2, ZIC5

Decreased expression (300):
LY6K, GABRB1, LECT2, TIPARP, ZDHHC22, SNX5, KCNJ3, CLRN3, NEUROD4, VNN3P, SLCO1B7, LINC00518, CD1C, PITX2, TNN, ZNF788P, RBP2, SUN5, ZNF619, CCNDBP1, ECM2, CCDC78, CALCRL, CRYGB, GSTM2,
IL18RAP, ITLN2, TMEM200A, KCTD1, LOC646626, DNMT3L, ESRRB, ADAMTS1, DOK6, LOC349160, GLRA1, RESP18, ACAD10, ROPN1L-AS1, TP63, CLRN1, CPXM1, UBXN8, VASH2, LINC02249, KLHL6, EWSAT1, ELAVL4, PTPRN, LOC100287221,
LEMD1, GRIK3, STK32B, CUL5, SNAI1, GLTPD2, RAB36, TPRXL, GBGT1, DDAH1, GSTA1, CXorf58, CES1, FAM135B, MPHOSPH6, VGF, NXN, TTTY2, NPBWR2, DSCAM, LACC1, FRMPD2, GRIA3, LOC100506929, USP29,
BOLA1, S100A3, IGLV6-57, ACP5, SHISAL1, CD37, ELOA3P, KCNJ11, KCNK6, KIRREL3, TBC1D26, TSSK4, CARD6, CD163L1, MEDAG, PIWIL2, HIC1, ADH4, KLHL1, FGF21, TEKT2, LHX2, WSCD1, TPTE2P2, SELPLG,
CLCNKB, LOC100130476, APOA1, SLC4A8, SLC22A8, SDR16C5, NDNF, OR1N2, ANXA13, PRODH, UBE2U, SIGLEC8, LEUTX, CNGA3, FUT8-AS1, TYW5, PGR, BATF2, TMEM38A, CHRNA3, IL5, FAM222A-AS1, DEFB106B, ARG1, MEOX2,
GRK4, EGR4, SCN2B, GRAMD2A, STPG2, HUNK, CLCN1, KCNK13, CREB3L2, XKR6, SLAMF6, VDR, OR4N4, C3orf18, UPK1B, DUS3L, KLRA1P, GPR101, KRTAP1-5, CD82, AVPR1A, GRM3, MSX2, SCAMPER, TMSB4Y,
PRSS35, ACOT2, ALLC, BOLL, CDC20B, PTHLH, SPO11, LOC100505784, TMEM204, ODAD2, TERB2, CSF3R, PLPP7, POM121L8P, CLEC4F, TNS4, KLF9, PRLR, SHE, LRRC17, ADAMTS6, JAM2, CYP2C8, PPP1R15B, TTYH2,
GJB2, NKX2-2, PPBP, DSCR8, SPAG11B, STAG3L2, VSTM2L, HMX1, DBX2, LINC00319, TFF1, ADAMTS17, SLC25A48, GSN-AS1, BICD1, S100G, SLCO2B1, SLC38A3, MYH11, GRIN3B, NPSR1, GPR25, VWF, KIR2DS4, TSSK3,
MMP1, RRAD, LOC100131508, ATP13A5, LOC100505570, HEY2, TCP11L2, CSH2, TECTB, WT1-AS, GJD4, SRSF12, SPPL2C, MOV10L1, COLEC10, EVPLL, TBX21, ATG16L2, UBE4A, LOC100131496, LPXN, LOC286191, STARD8, VMO1, FBXO30,
TMEM217, ZNF415, PP2D1, LOC100507103, P2RY12, SULT2B1, L1TD1, LOC149373, TRIM40, AHDC1, TMEM59L, LINC02870, CHIA, CEBPA-DT, ACOT4, GNB1L, SLC22A11, RNF152, ADAM20, SIDT1, TMEM132B, DHRS7C, GPA33, PAPOLB, MRGPRX3,
NKPD1, LOC100505592, SMPX, TTTY15, LOC100506700, LINC00528, KIR2DL2, UQCR10, CATSPERG, LOC400655, SELENBP1, GBP3, PYGM, OR52K3P, GPSM1, SLC35G5, COL24A1, FBXO40, FGF9, TMEM72, ALKAL2, LGALS8, SLC25A51, LOC439911, GPRC5C,
NCAM2, IL17F, ZMIZ1, SND1-IT1, DPY19L2, PDP1, GAFA1, PLAC8, OVOL1, USP16, KLRC3, AK8, SORCS2, PDE11A, ACSM5, FRMD8, TNFAIP2, KRT36, ATP4B, SYNE1, MAGEH1, CLMP, ZNF697, PCDH15, PABPC4L

Study: GSE40844
Link: http://www.ncbi.nlm.nih.gov/geo/query/acc.cgi?acc=GSE40844
